# BRD-K94176593_TWS-119_SKBR3_3_h_3.33_um

Organism: Homo sapiens
Source: Harmonizome dataset LINCS L1000 CMAP Signatures of Differentially Expressed Genes for Small Molecules
Set type: small molecule perturbation
Association: gene-small molecule associations by differential expression of gene following small molecule perturbation
Measurement: gene expression by L1000 assay

Increased expression (24):
1060P11.3, ADRB2, CD164, CEACAM6, CILP, CRABP2, CRYBG1, CTSH, CYP4B1, HSPA1A, ITPR1, LGALS1, LYN, NIBAN1, PLAC8, RAB31, RGS1, SCYL3, ST6GALNAC2, SYNGR2, TYROBP, VLDLR, WFDC2, YWHAE

Decreased expression (49):
SCRG1 ZFP36L2 TM4SF1 MAFF TPM1 H1-0 SDC2 TIPARP KRT23 SERPINA1 CREB1 APOB ASNS AREG XIST CHI3L1 KDM7A TBX3 ETS2 GLIPR1 SOX9 NID1 HOXA5 HNMT IER3
ID3 CCL2 KCNN4 CCND1 FN1 GSTM3 ID2 EGR3 TCEAL9 CEMIP WEE1 ID1 MTSS1 BEX3 ADD3 RAP1GAP THBS1 LDLR LAMB1 KLF4 NT5E MFAP5 GBP2 F13A1
